Set: BRD-K02113016_olaparib_HA1E_24_h_0.04_um
Species: Homo sapiens
Database: Harmonizome dataset LINCS L1000 CMAP Signatures of Differentially Expressed Genes for Small Molecules
Set type: small molecule perturbation
Association: gene-small molecule associations by differential expression of gene following small molecule perturbation
Measurement: gene expression by L1000 assay

Increased expression (64):
1060P11.3, ACSL1, BAX, BBLN, CASP2, CCK, CCL19, CCNA1, CCND2, CD52, CD9, CDS1, CENPE, CHST15, CLEC11A, CLIC3, COL3A1, COL5A2, CPA3, CRELD2, CSAD, CSTA, CTSZ, CXCL13, CXCL9,
DHX29, DPP4, EMP1, FCHO1, FLRT2, H2BC8, HERPUD1, HOPX, IGHD, IGHM, IGKV1-5, IGKV4-1, IRS1, LEF1, LMO3, LTB, LYZ, MAFB, MAPKAPK3, MMP9, MYOF, NEB, PDLIM3, PEG3, PEX11A,
PIGB, RAB11FIP1, SDF2L1, SERPINF1, SPON1, ST6GALNAC2, TNNT1, TTN, USP6NL, VNN1, WDR7, WSB1, XIST, ZNF83

Decreased expression (46):
ABCB1, ACAT1, ACTB, ACTG2, AMD1, ASCL1, CADM1, CCL20, CD46, CRISP3, CSRP2, CXCL12, DDX3Y, DKK1, DNAJB1, DSG2, EIF1AY, EPHA3, FAM107A, FGFR1, IGL, JAG1, KDM5D, KIF5C, LEPR,
MAP1B, MCAM, MYH11, MYLK, ORC1, PAPOLA, PMEPA1, PODXL, PROM1, QDPR, RNASET2, RPS4Y1, SKIC8, SLC25A46, SLC30A1, STOM, TNFRSF10B, TP53, TUFT1, UAP1, YTHDF1
